Organism: Homo sapiens
Source: BioGRID ORCS
Library: Avana (CRISPRn, knockout, Cas9)
Format: Pool, positive selection
Genes scored: 19647
Analysis: MaGeCK
Hit criterion: Score.2 (p-Value) < 0.001
Study: Zhang H (2020), PMID 33172989

Hits (147):
- IFNAR2 (interferon alpha and beta receptor subunit 2): MaGeCK Score 1.02e-16
- JAK1 (Janus kinase 1): MaGeCK Score 3.76e-15
- IFNAR1 (interferon alpha and beta receptor subunit 1): MaGeCK Score 5.68e-15
- TYK2 (tyrosine kinase 2): MaGeCK Score 6.87e-15
- IRF9 (interferon regulatory factor 9): MaGeCK Score 1.58e-14
- STAT1 (signal transducer and activator of transcription 1): MaGeCK Score 9.53e-14
- HELZ2 (helicase with zinc finger 2): MaGeCK Score 8.4e-13
- STAT2 (signal transducer and activator of transcription 2): MaGeCK Score 5.62e-11
- STK11 (serine/threonine kinase 11): MaGeCK Score 8.92e-11
- TFAP4 (transcription factor AP-4): MaGeCK Score 3.03e-10
- WASF2 (WASP family member 2): MaGeCK Score 5.8e-10
- KMT2D (lysine methyltransferase 2D): MaGeCK Score 1.32e-09
- ZNF217 (zinc finger protein 217): MaGeCK Score 3.38e-09
- TGIF2-RAB5IF (TGIF2-RAB5IF readthrough): MaGeCK Score 4.21e-09
- PARD6B (par-6 family cell polarity regulator beta): MaGeCK Score 6.43e-08
- KDM6A (lysine demethylase 6A): MaGeCK Score 1.3e-07
- PIGT (phosphatidylinositol glycan anchor biosynthesis class T): MaGeCK Score 3.42e-07
- PCIF1 (phosphorylated CTD interacting factor 1): MaGeCK Score 3.62e-07
- ADRM1 (ADRM1 26S proteasome ubiquitin receptor): MaGeCK Score 4.64e-07
- IRF1 (interferon regulatory factor 1): MaGeCK Score 5.23e-07
- SCAND1 (SCAN domain containing 1): MaGeCK Score 5.3e-07
- IPO9 (importin 9): MaGeCK Score 5.5e-07
- ARF1 (ARF GTPase 1): MaGeCK Score 6.86e-07
- FOXS1 (forkhead box S1): MaGeCK Score 8.94e-07
- ACTR3 (actin related protein 3): MaGeCK Score 9.21e-07
- PIGU (phosphatidylinositol glycan anchor biosynthesis class U): MaGeCK Score 9.24e-07
- TM9SF4 (transmembrane 9 superfamily member 4): MaGeCK Score 1.09e-06
- HCK (HCK proto-oncogene, Src family tyrosine kinase): MaGeCK Score 1.09e-06
- CPNE1 (copine 1): MaGeCK Score 1.1e-06
- BTBD3 (BTB domain containing 3): MaGeCK Score 1.33e-06
- BRK1 (BRICK1 subunit of SCAR/WAVE actin nucleating complex): MaGeCK Score 1.58e-06
- FBXO11 (F-box protein 11): MaGeCK Score 1.93e-06
- ABI1 (abl interactor 1): MaGeCK Score 2.53e-06
- ACOT8 (acyl-CoA thioesterase 8): MaGeCK Score 2.56e-06
- POLR2D (RNA polymerase II subunit D): MaGeCK Score 2.95e-06
- EPB41L1 (erythrocyte membrane protein band 4.1 like 1): MaGeCK Score 2.99e-06
- KCTD5 (potassium channel tetramerization domain containing 5): MaGeCK Score 3.23e-06
- ERGIC3 (ERGIC and golgi 3): MaGeCK Score 3.26e-06
- PLAGL2 (PLAG1 like zinc finger 2): MaGeCK Score 3.59e-06
- PSMD2 (proteasome 26S subunit ubiquitin receptor, non-ATPase 2): MaGeCK Score 3.8e-06
- SOX18 (SRY-box transcription factor 18): MaGeCK Score 4.01e-06
- XKR7 (XK related 7): MaGeCK Score 5.12e-06
- ASB3 (ankyrin repeat and SOCS box containing 3): MaGeCK Score 5.47e-06
- XPOT (exportin for tRNA): MaGeCK Score 5.79e-06
- BPIFA3 (BPI fold containing family A member 3): MaGeCK Score 6.43e-06
- BPIFB1 (BPI fold containing family B member 1): MaGeCK Score 7.23e-06
- HNF4G (hepatocyte nuclear factor 4 gamma): MaGeCK Score 7.31e-06
- HM13 (histocompatibility minor 13): MaGeCK Score 8.84e-06
- MAP1LC3A (microtubule associated protein 1 light chain 3 alpha): MaGeCK Score 8.86e-06
- CCM2L (CCM2 like scaffold protein): MaGeCK Score 1.01e-05
- FITM2 (fat storage inducing transmembrane protein 2): MaGeCK Score 1.09e-05
- SPTBN1 (spectrin beta, non-erythrocytic 1): MaGeCK Score 1.34e-05
- GGT7 (gamma-glutamyltransferase 7): MaGeCK Score 1.42e-05
- WFDC2 (WAP four-disulfide core domain 2): MaGeCK Score 1.43e-05
- TP53INP2 (tumor protein p53 inducible nuclear protein 2): MaGeCK Score 1.47e-05
- MTCL2 (microtubule crosslinking factor 2): MaGeCK Score 1.55e-05
- POFUT1 (protein O-fucosyltransferase 1): MaGeCK Score 1.76e-05
- RBM38 (RNA binding motif protein 38): MaGeCK Score 1.85e-05
- ELF3 (E74 like ETS transcription factor 3): MaGeCK Score 1.87e-05
- SLCO4A1 (solute carrier organic anion transporter family member 4A1): MaGeCK Score 2.06e-05
- NEDD1 (NEDD1 gamma-tubulin ring complex targeting factor): MaGeCK Score 2.15e-05
- CDS1 (CDP-diacylglycerol synthase 1): MaGeCK Score 2.34e-05
- ATP9A (ATPase phospholipid transporting 9A): MaGeCK Score 2.53e-05
- BCAS1 (brain enriched myelin associated protein 1): MaGeCK Score 2.65e-05
- MMP24 (matrix metallopeptidase 24): MaGeCK Score 2.89e-05
- RNF214 (ring finger protein 214): MaGeCK Score 3.27e-05
- RBL1 (RB transcriptional corepressor like 1): MaGeCK Score 3.28e-05
- SLC32A1 (solute carrier family 32 member 1): MaGeCK Score 3.41e-05
- GTF2IRD1 (GTF2I repeat domain containing 1): MaGeCK Score 3.62e-05
- SNX5 (sorting nexin 5): MaGeCK Score 3.73e-05
- PCDHB15 (protocadherin beta 15): MaGeCK Score 3.82e-05
- WFDC10A (WAP four-disulfide core domain 10A): MaGeCK Score 3.88e-05
- OSBPL2 (oxysterol binding protein like 2): MaGeCK Score 3.97e-05
- SPINT3 (serine peptidase inhibitor, Kunitz type 3): MaGeCK Score 4.01e-05
- NECAB3 (N-terminal EF-hand calcium binding protein 3): MaGeCK Score 4.06e-05
- RALY (RALY heterogeneous nuclear ribonucleoprotein): MaGeCK Score 4.07e-05
- RBM47 (RNA binding motif protein 47): MaGeCK Score 4.14e-05
- SCAF4 (SR-related CTD associated factor 4): MaGeCK Score 4.24e-05
- TGIF2 (TGFB induced factor homeobox 2): MaGeCK Score 4.56e-05
- PPP1R12A (protein phosphatase 1 regulatory subunit 12A): MaGeCK Score 4.61e-05
- GHRH (growth hormone releasing hormone): MaGeCK Score 4.79e-05
- SDC4 (syndecan 4): MaGeCK Score 4.95e-05
- ADA (adenosine deaminase): MaGeCK Score 5.02e-05
- KL (klotho): MaGeCK Score 5.07e-05
- FOXQ1 (forkhead box Q1): MaGeCK Score 5.29e-05
- NCOA6 (nuclear receptor coactivator 6): MaGeCK Score 5.68e-05
- RNF114 (ring finger protein 114): MaGeCK Score 5.7e-05
- DEFB115 (defensin beta 115): MaGeCK Score 5.9e-05
- DCAF15 (DDB1 and CUL4 associated factor 15): MaGeCK Score 6.48e-05
- SUN5 (Sad1 and UNC84 domain containing 5): MaGeCK Score 6.83e-05
- SPCS3 (signal peptidase complex subunit 3): MaGeCK Score 7.03e-05
- SPATA25 (spermatogenesis associated 25): MaGeCK Score 7.06e-05
- POLR3A (RNA polymerase III subunit A): MaGeCK Score 7.19e-05
- C20orf144 (chromosome 20 open reading frame 144): MaGeCK Score 7.32e-05
- CNBD2 (cyclic nucleotide binding domain containing 2): MaGeCK Score 7.58e-05
- HNRNPA2B1 (heterogeneous nuclear ribonucleoprotein A2/B1): MaGeCK Score 7.71e-05
- CCDC190 (coiled-coil domain containing 190): MaGeCK Score 7.79e-05
- NCKAP1 (NCK associated protein 1): MaGeCK Score 8.06e-05
- DAZAP1 (DAZ associated protein 1): MaGeCK Score 8.53e-05
- SRP68 (signal recognition particle 68): MaGeCK Score 8.79e-05
- ZMAT2 (zinc finger matrin-type 2): MaGeCK Score 8.81e-05
- GTSF1L (gametocyte specific factor 1 like): MaGeCK Score 8.84e-05
- MYLK2 (myosin light chain kinase 2): MaGeCK Score 9.62e-05
- COX4I2 (cytochrome c oxidase subunit 4I2): MaGeCK Score 0.000102
- BMP7 (bone morphogenetic protein 7): MaGeCK Score 0.000105
- RIPPLY3 (ripply transcriptional repressor 3): MaGeCK Score 0.000106
- C20orf173 (chromosome 20 open reading frame 173): MaGeCK Score 0.000111
- PIGS (phosphatidylinositol glycan anchor biosynthesis class S): MaGeCK Score 0.000117
- UCKL1 (uridine-cytidine kinase 1 like 1): MaGeCK Score 0.000117
- SPINT4 (serine peptidase inhibitor, Kunitz type 4): MaGeCK Score 0.000118
- DUX4L1:DUX4L3:DUX4L4:DUX4L7: MaGeCK Score 0.000121
- AQP7 (aquaporin 7): MaGeCK Score 0.000127
- PIGO (phosphatidylinositol glycan anchor biosynthesis class O): MaGeCK Score 0.000127
- CHMP6 (charged multivesicular body protein 6): MaGeCK Score 0.000129
- METTL5 (methyltransferase 5, N6-adenosine): MaGeCK Score 0.000134
- DEFB118 (defensin beta 118): MaGeCK Score 0.000135
- DDA1 (DET1 and DDB1 associated 1): MaGeCK Score 0.000135
- MYH7B (myosin heavy chain 7B): MaGeCK Score 0.00014
- PSTK (phosphoseryl-tRNA kinase): MaGeCK Score 0.00015
- PPP1R16B (protein phosphatase 1 regulatory subunit 16B): MaGeCK Score 0.000156
- SRPK1 (SRSF protein kinase 1): MaGeCK Score 0.000158
- HINT2 (histidine triad nucleotide binding protein 2): MaGeCK Score 0.000166
- TMCC2 (transmembrane and coiled-coil domain family 2): MaGeCK Score 0.000166
- ADD1 (adducin 1): MaGeCK Score 0.000168
- NFATC2 (nuclear factor of activated T cells 2): MaGeCK Score 0.000169
- LBP (lipopolysaccharide binding protein): MaGeCK Score 0.000175
- SIGMAR1 (sigma receptor chaperone 1): MaGeCK Score 0.000176
- EPPIN:EPPIN-WFDC6: MaGeCK Score 0.000195
- VSTM2L (V-set and transmembrane domain containing 2 like): MaGeCK Score 0.000197
- ITCH (itchy E3 ubiquitin protein ligase): MaGeCK Score 0.000201
- SEC62 (SEC62 preprotein translocation factor): MaGeCK Score 0.000202
- BCAS4 (breast carcinoma amplified sequence 4): MaGeCK Score 0.000206
- LZTS1 (leucine zipper tumor suppressor 1): MaGeCK Score 0.000213
- PROCR (protein C receptor): MaGeCK Score 0.000218
- TARS1 (threonyl-tRNA synthetase 1): MaGeCK Score 0.000222
- NNAT (neuronatin): MaGeCK Score 0.000224
- TSHZ2 (teashirt zinc finger homeobox 2): MaGeCK Score 0.000228
- ID1 (inhibitor of DNA binding 1): MaGeCK Score 0.000234
- XRCC6 (X-ray repair cross complementing 6): MaGeCK Score 0.00024
- PSMD3 (proteasome 26S subunit, non-ATPase 3): MaGeCK Score 0.000241
- EBF4 (EBF transcription factor 4): MaGeCK Score 0.000242
- RPSA (ribosomal protein SA): MaGeCK Score 0.000255
- SERINC3 (serine incorporator 3): MaGeCK Score 0.00026
- PSMC1 (proteasome 26S subunit, ATPase 1): MaGeCK Score 0.00026
- GPATCH8 (G-patch domain containing 8): MaGeCK Score 0.00027
- CPSF4 (cleavage and polyadenylation specific factor 4): MaGeCK Score 0.000272
- CDK5RAP1 (CDK5RAP1 mitochondrial tRNA methylthiotransferase): MaGeCK Score 0.000278

Screen: Increased resistance to bacteria in HT-29, Salmonella enterica serovar Typhimurium 300.0 MOI
KO of the hit gene results in improved growth in the presence of Salmonella enterica serovar Typhimurium, suggesting normal function of the gene is needed for cytotoxicity|The authors performed the screen using two Avana sub-libraries, these are the results from sub-library B
Cells: HT-29 (Colonic Adenocarcinoma Cell Line)
Setup: Bacteria Exposure, 4 Passages, Salmonella enterica serovar Typhimurium 300.0 MOI
Phenotype: response to bacteria
